# MTO1

Organism: Homo sapiens
Source: Harmonizome dataset CM4AI KOLF21J CRISPRi Gene Perturbation Atlas
Set type: gene perturbation
Association: gene-gene perturbation associations by differential expression of gene A following perturbation of gene B
Measurement: gene expression by RNA-seq

mitochondrial tRNA translation optimization 1. This gene encodes a mitochondrial protein thought to be involved in mitochondrial tRNA modification. The encoded protein may also play a role in the expression of the non-syndromic and aminoglycoside-induced deafness phenotypes associated with a specific mutation in the mitochondrial 12S rRNA gene. Multiple transcript variants encoding different isoforms have been found for this gene. [provided by RefSeq, Jul 2008] (NCBI Entrez Gene Database, 25821)

Increased expression (233):
UQCC3, P2RY2, GJA9, TMEM212, ZACN, EQTN, FGD2, LIPN, ADGRE3, IZUMO3, ZNF208, MEP1B, RAET1E, EFHB, SLC22A25, CALCA, CLIP4, MAG, WNT11, PCDHB11, KLHL31, OASL, SLC35D3, ZNF436, ACTG2,
SLC46A1, TNFAIP3, UBE2U, GNAT1, GLRA3, RGPD3, SHE, LBX2, PTGS1, GALR3, ASGR2, RFPL3, SLC23A3, UQCRHL, PLIN1, PRSS41, CNTNAP4, FFAR4, PAX8, LILRB1, ASB12, TUBB1, RSPO2, SSTR5, ITIH2,
FAM240A, ALKAL1, CFAP157, TAFA3, KASH5, CFAP119, PLAAT4, GMCL2, CCN3, REDIC1, OTOF, DEFB131B, TAFA1, H2BW1, MAP3K4-AS1, CSP2, H3C13, SHLD3, RHEX, TMEM238L, H3C14, UBE2L5, DNAAF6, TENT5D, OR10H5,
MYH4, CASKIN1, C6, EXOC3L1, TLR7, OVOL3, IL5, HAP1, SCRT2, SIM2, MSX1, ARMC12, FOXD4L5, SOAT1, BNC1, PLN, ELOVL3, KLB, TTR, GRAP, KHDC1L, ARL14EPL, NDP, FAM107A, TMEM233,
SERTM1, JAKMIP1, DCAF12L2, KCNC2, CMTM2, OR2L3, TMEM150B, IL1A, ZNF703, FCN3, ZMYND15, PCDHA11, SCGB1A1, CRISPLD1, AZIN2, RASA4, TBC1D21, TBC1D28, SCD5, AGXT2, STAB1, RPL3, TMEM204, CXCR2, C11orf91,
LAIR1, CLEC4G, RAD51AP2, LCT, SUPT20HL1, RANBP3L, SOWAHA, ARHGAP20, KCNK7, PALMD, NACA2, C2CD4D, GP1BA, AMER2, FADS6, FAM151A, TNS2, TCN1, ADAM18, FLNC, LTB4R, OR14A2, NPC1L1, UTP18, SLC18A1,
SLC36A2, GOLGA8M, LHX6, CFB, ART1, KIAA1755, HES2, PADI6, WNT10B, ADRA1B, POTEF, RGS4, MT1M, FGF18, ORM1, RERGL, AQP1, SLC25A34, TSPAN16, C10orf90, C4BPA, GALNT15, TRPM2, FAIM2, SLC22A9,
SCAND3, SPOCK2, CCDC163, ELN, UBE2V2, HMGN4, CLK3, USP3, RBMS1, ZNF493, STUM, CPNE5, ACKR3, CHD5, ATP8A1, ZNF814, NOL10, FKBP5, RIN2, OTOG, GARIN5A, FTH1, GLRX5, DNAH5, HBQ1,
RUMY1, CCDC144A, NECTIN1, MAP1B, GPS1, TMEM276, RPS13, CHID1, ATG7, MCFD2, KMT5B, URI1, IDUA, MZT1, GALNTL6, ZNF787, HTRA1, ISYNA1, RAB33A, SLAIN2, SEMA6B, GAS2L1, BBS2, UBXN11, RUFY1,
KBTBD6, LYPD6B, AGTPBP1, CHRNA7, MRPS30, OTULIN, ITPRIPL2, ESCO1

Decreased expression (124):
METRNL, C12orf60, CCDC120, ULK4, KIAA1549L, CIAPIN1, SRRM1, AGA, RILP, GUCA1A, RAI2, CRYL1, GPATCH11, RIOK3, MFAP3L, GPR108, PIGBOS1, MAP3K13, PEX11G, ZNF723, CPSF4, TMT1B, CD248, KAT8, SLC36A4,
DNMT3B, MTO1, ITGA6, UGGT1, ZNF296, SPINK2, KIN, CREG2, FYB2, SPMIP3, SPMAP2L, POM121L2, ARHGEF33, CFAP54, C1orf146, SERF1B, BZW1, PNMA8C, LYST, TACSTD2, NTS, TMEM272, BUD23, IDO2, STKLD1,
GAD1, C19orf84, SIAH3, PSORS1C2, PIK3R6, EVA1A, LAMP5, BTNL2, FSTL3, GRK7, MAN2A2, CLC, GPNMB, MORN5, STRC, MYH7B, TMEM213, GDPD5, EIF3H, PLPBP, SCART1, RBP1, ATRIP, RBM43, AGBL2,
YOD1, LRRC42, C2, SLC5A5, TFCP2, SMARCA2, ZNRD2, SLC1A3, ADAM19, RFC5, IRAK2, SRSF1, BRF2, GMPPA, CYP2B6, MCF2, RBBP9, ATG4D, BET1, SHROOM3, GLT8D1, MRM2, C13orf42, DCP1B, JADE3,
MKI67, ARL6IP1, NXF1, MARCHF3, CBARP, ZNF91, FBXW4, DEXI, RC3H2, BTBD9, PACS1, SYDE2, DDIT4L, TCEAL8, THAP12, STK32B, FAM32A, INAVA, ALDH18A1, INTU, NEK10, LPAR1, ANAPC15, LYPD1
